SLC22A2
Homo sapiens, Harmonizome dataset LINCS L1000 CMAP CRISPR Knockout Consensus Signatures

solute carrier family 22 (organic cation transporter), member 2. Polyspecific organic cation transporters in the liver, kidney, intestine, and other organs are critical for elimination of many endogenous small organic cations as well as a wide array of drugs and environmental toxins. This gene is one of three similar cation transporter genes located in a cluster on chromosome 6. The encoded protein contains twelve putative transmembrane domains and is a plasma integral membrane protein. It is found primarily in the kidney, where it may mediate the first step in cation reabsorption. [provided by RefSeq, Jul 2008] (NCBI Entrez Gene Database, 6582)

Link: https://ncbi.nlm.nih.gov/gene/6582
Set type: gene perturbation
Association: gene-gene associations by differential expression of gene A following perturbation of gene B
Measurement: gene expression by L1000 assay

Increased expression (249):
SLC37A4, CD9, CCN3, NPY1R, TNS3, CD320, HACD3, CYCS, SLC26A2, CYBA, TSPAN12, TIMP1, TBX2, PCDH17, FBP1, CLIC5, CCDC92, ITGAE, TSPAN7, EML3, FABP1, LYPLA1, TCIM, CPM, MAOA,
KCNJ16, SCN3A, SLC4A4, DHCR24, SATB2, CXADR, S100A2, DACH1, ICMT, PLS1, SPOCK2, MRPL13, TMEM126B, ANKRD10, EPCAM, RPA3, TARP, GTPBP8, PLCB1, MYH11, ARNT2, DNAJC15, PODXL, MED13, ATP1B3,
DHRS2, PBLD, RMI1, RXRA, CPB1, NDUFA3, FGFR3, ALG5, NFATC3, GRIA2, ACOT13, THAP11, TBC1D9, TDP2, GLRX2, JAG1, DDX39A, TSPAN8, SC5D, SORD, PCDH9, CRHBP, ATP2B1, TFPI, LGALS3,
GGH, MT1H, CRYL1, TGFB1, CEP55, MT1M, MUC16, PDE4A, GTF3A, SERINC5, APOM, GRAMD1C, PCNA, NDUFB6, BCAT2, IDH1, SPTSSA, SCAND1, SCD5, HHEX, COMMD8, NUDCD3, MFHAS1, ID1, FXYD1,
CDH6, NUP85, ANO3, MPPED2, CCL18, PSMA2, LYN, TPSAB1, DNAJC12, GINS1, ACP5, CTTN, SLC25A46, BGN, PDE9A, MAP2K1, PCP4, PTRH2, APOLD1, LGALS1, PRDX3, EFHD2, IMPA1, MBOAT7, EMP3,
KCND3, MECOM, ANKRD49, CP, CTSC, MERTK, CIB1, HSPA14, AKAP1, CCND2, PRDX2, SPINK1, ZWILCH, SLC27A2, NANS, COX7B, PUDP, CHEK2, ABHD17A, CNTNAP2, NTAQ1, NR2F2, VOPP1, APOC1, FASTKD3,
DENND1B, AXIN1, ZFAND6, ACSL3, CALB1, AMACR, PPP1R26, GDPD5, STK10, LGR5, HGF, DHRS11, PACSIN3, ENDOG, AURKAIP1, DUSP3, ATP5MF, MICAL2, MPC2, MGST2, CCL2, CCNH, HMGB1, ENO3, UQCRQ,
SUV39H1, ZNF589, SNX10, MACROH2A1, RNF6, RAMP3, PTPRN2, IGF2BP3, UGT2B28, FADD, C1orf174, GCHFR, GGCT, SQLE, ALG8, POLE3, SNX4, KCNN2, UMOD, PAH, MNAT1, GNAS, KIF5B, TBC1D31, MCUR1,
GNA14, TUBD1, HOPX, TGM2, TMT1A, PRKCB, SLC25A32, ARB2A, SORBS3, CDC42EP4, RPL39L, SLC52A2, RIDA, NDUFA6, DCPH1, TMEM100, RELN, LRP8, TSPO, TXNDC9, TMEM38B, VDAC1, FZD6, SETBP1, JADE2,
NOTCH3, CDC7, CARM1, SAR1B, KIF18B, CD302, CHN2, ACADM, PDE1A, PDE2A, BHMT, FAM3C, ABCB1, COA3, TRIP13, TMEM70, IMPDH1, PTPRD, NAT1, NENF, HOMER2, PLN, SSR4, PIPOX

Decreased expression (250):
MX1, BAMBI, TCN1, NUPR1, TFF1, ATF3, RGCC, AREG, SERPINB5, PPP1R15A, RSAD2, SOX9, MATN2, SCGB2A2, ADM, CCN2, TFAP2C, ITGA6, RCAN1, CKAP4, AKR1B10, TRIM22, TPM2, THBS2, RAPGEF2,
IFI6, MFAP5, FOSB, OXA1L, TRAF3IP2, S100A8, PTHLH, PSAP, EEF1A2, VNN1, ALDH1A3, CHI3L1, IFI44L, FOSL1, S100A9, EGR3, TUFT1, LIMK2, SERPINB9, LAMP3, INHBA, CRYAB, DNM1L, JCHAIN, ADAMTS5,
SIK1, DENND2D, EGR1, AHNAK2, HERC6, TIMP3, IL1B, PITX3, SFRP1, RUNX1, ZFP36, KRT14, DEFB1, MORC4, PNMA8A, CAMK2N1, LCN2, ASNS, MBNL2, IGLL1, TBX3, CSRP2, RPIA, HOXC6, LTBP2,
PLAAT3, TUBB2A, UXT, PDCD4, IFI27, MCAM, CXCL1, XIC, DIPK1A, LYZ, ODAM, ATP11B, IRF7, SMAD3, GREM1, PROM1, CALML3, BTG2, LAMB1, DEPP1, THBS1, SELENBP1, KLF6, MX2, AMPD3,
DLK1, IGSF3, SARS1, EFEMP1, APOD, SELL, NIBAN1, CHAC1, SCGB2A1, UBE2L6, TMEM131L, USP18, GRAMD2B, KIF2C, FZD7, PDZK1IP1, EPYC, KLF4, MIA, GJA1, EIF1, ACVR2A, SRPX, LAPTM4B, DRAM1,
HSPA1A, VCAN, BTG1, HSPB1, IFIT1, OAS2, SERPINB2, G0S2, GBP2, GYPC, KRT81, WNT5A, GPNMB, PIM1, SCG5, SLC2A10, MDFIC, CD44, CD55, HBEGF, NOD2, CDKN2A, MAP7, ERP29, S100A7,
SYNM, SDC1, BAX, KRT23, SLC2A1, PDE4B, CLCA2, APOL1, RHCG, S100A12, AK1, SOD2, ASPH, ALDH1A1, ETV1, ZEB1, GATA6, CCR7, ATP9A, COX7A1, EN1, CH25H, RNASET2, TLE4, MNDA,
POU2AF1, NT5E, TNFAIP6, PLCB4, HSPA5, SLAMF7, TRIM16, DHRS3, FYCO1, NEBL, GABRP, HLA-DRA, DSC2, CD59, SLC25A6, COL11A1, ZNF750, PAPPA, ENO2, TBC1D4, PARVA, NID1, MYOF, TBC1D8, ARMCX2,
TOX4, ABHD4, KRT16, STC2, LAMA4, LYPD3, RGS2, STATH, BCL2A1, MBOAT2, IFI44, OAS3, SELE, IL36G, HLA-DRB1, SLC1A5, ATP6V0E2, SNED1, CX3CR1, SPRR2B, HNMT, CA12, CD74, NR3C1, MANBA,
MVP, COL10A1, LMCD1, ATF4, ECM2, CEBPB, PLEK2, MUC5B, F2RL1, HSPA4L, CLCN3, COG7, MAP3K5, ADA, MAOB, CREB3L1, SCUBE2, ELF5, FABP4, RSL1D1, IMPDH2, CD200, ISLR, SERPINA3, RRS1
